# GSE224157 3 V 0 DOXORUBICIN MOUSE

Organism: Mus musculus
Source: Enrichr library RummaGEO DrugPerturbations 2025
Set type: genes differentially expressed after treatment with a drug or compound
Resource: https://rummageo.com/

Up-regulated or higher (43):
- Abcb11 (ATP-binding cassette, sub-family B member 11)
- Dcc (DCC netrin 1 receptor)
- Abcg8 (ATP binding cassette subfamily G member 8)
- Actl10 (actin-like 10)
- Dao (D-amino acid oxidase)
- Arhgap35 (Rho GTPase activating protein 35)
- Asdurf (Asnsd1 upstream reading frame)
- Birc7 (baculoviral IAP repeat-containing 7)
- C1ql1 (complement component 1, q subcomponent-like 1)
- Cap2 (cyclase associated actin cytoskeleton regulatory protein 2)
- Cpb2 (carboxypeptidase B2)
- Cartpt (CART prepropeptide)
- Chit1 (chitinase 1)
- Crh (corticotropin releasing hormone)
- Ctps1 (cytidine 5'-triphosphate synthase 1)
- D5Ertd579e (DNA segment, Chr 5, ERATO Doi 579, expressed)
- Dlx2 (distal-less homeobox 2)
- Ehd4 (EH-domain containing 4)
- Eif4e1b (eukaryotic translation initiation factor 4E family member 1B)
- H6pd (hexose-6-phosphate dehydrogenase (glucose 1-dehydrogenase))
- Hsd17b7 (hydroxysteroid (17-beta) dehydrogenase 7)
- Il4 (interleukin 4)
- Kcnj12 (potassium inwardly-rectifying channel, subfamily J, member 12)
- Kirrel2 (kirre like nephrin family adhesion molecule 2)
- Klrb1 (killer cell lectin-like receptor subfamily B member 1)
- Mlh3 (mutL homolog 3)
- Mphosph8 (M-phase phosphoprotein 8)
- Mre11a (MRE11A homolog A, double strand break repair nuclease)
- Nxf3 (nuclear RNA export factor 3)
- Or2b11 (olfactory receptor family 2 subfamily B member 11)
- Pbxip1 (pre B cell leukemia transcription factor interacting protein 1)
- Pde6b (phosphodiesterase 6B, cGMP, rod receptor, beta polypeptide)
- Percc1 (proline and glutamate rich with coiled coil 1)
- Rhag (Rh associated glycoprotein)
- Rnf150 (ring finger protein 150)
- Rph3a (rabphilin 3A)
- Slc6a17 (solute carrier family 6 (neurotransmitter transporter), member 17)
- Spring1 (SREBF pathway regulator in golgi 1)
- Add1 (adducin 1)
- Syt14 (synaptotagmin XIV)
- Tgm5 (transglutaminase 5)
- Tspoap1 (TSPO associated protein 1)
- Wdfy1 (WD repeat and FYVE domain containing 1)

Down-regulated or lower (16):
- Nek2 (NIMA (never in mitosis gene a)-related expressed kinase 2)
- Ube2h (ubiquitin-conjugating enzyme E2H)
- Cadm4 (cell adhesion molecule 4)
- Fosl1 (fos-like antigen 1)
- Trp53i11 (transformation related protein 53 inducible protein 11)
- Slc25a33 (solute carrier family 25, member 33)
- Kcnk2 (potassium channel, subfamily K, member 2)
- Tbx21 (T-box 21)
- Zap70 (zeta-chain (TCR) associated protein kinase)
- Tac4 (tachykinin 4)
- Tinagl1 (tubulointerstitial nephritis antigen-like 1)
- Rfx1 (regulatory factor X, 1 (influences HLA class II expression))
- Sdccag8 (serologically defined colon cancer antigen 8)
- Tspan14 (tetraspanin 14)
- Ubald1 (UBA-like domain containing 1)
- Meig1 (meiosis expressed gene 1)

Study: GSE224157
